Organism: Homo sapiens
Source: Enrichr library LINCS L1000 Chem Pert
Set type: genes differentially expressed after treatment with a drug or compound
Resource: https://clue.io/

Up-regulated or higher (45):
- SEC63 (SEC63 protein translocation regulator)
- DMD (dystrophin)
- POLD4 (DNA polymerase delta 4, accessory subunit)
- ZZEF1 (zinc finger ZZ-type and EF-hand domain containing 1)
- ZSCAN12 (zinc finger and SCAN domain containing 12)
- AFF1 (ALF transcription elongation factor 1)
- CD163 (CD163 molecule)
- GAPDH (glyceraldehyde-3-phosphate dehydrogenase)
- ZNF84 (zinc finger protein 84)
- CRTC3 (CREB regulated transcription coactivator 3)
- ITSN1 (intersectin 1)
- ZNHIT1 (zinc finger HIT-type containing 1)
- PCCB (propionyl-CoA carboxylase subunit beta)
- BTF3P11 (basic transcription factor 3 pseudogene 11)
- ATP2B2 (ATPase plasma membrane Ca2+ transporting 2)
- ZNF93 (zinc finger protein 93)
- LAMA3 (laminin subunit alpha 3)
- ITGB1BP1 (integrin subunit beta 1 binding protein 1)
- AKT3 (AKT serine/threonine kinase 3)
- IGHM (immunoglobulin heavy constant mu)
- ZYX (zyxin)
- XPNPEP1 (X-prolyl aminopeptidase 1)
- DDIT4 (DNA damage inducible transcript 4)
- LMCD1 (LIM and cysteine rich domains 1)
- ZP2 (zona pellucida glycoprotein 2)
- ZSCAN16 (zinc finger and SCAN domain containing 16)
- ZNHIT3 (zinc finger HIT-type containing 3)
- SYNGR3 (synaptogyrin 3)
- CNOT4 (CCR4-NOT transcription complex subunit 4)
- APOE (apolipoprotein E)
- CYP2E1 (cytochrome P450 family 2 subfamily E member 1)
- GABRP (gamma-aminobutyric acid type A receptor subunit pi)
- IGF1R (insulin like growth factor 1 receptor)
- CCDC25 (coiled-coil domain containing 25)
- ATP8B2 (ATPase phospholipid transporting 8B2)
- DIPK2B (divergent protein kinase domain 2B)
- KIF22 (kinesin family member 22)
- DUSP1 (dual specificity phosphatase 1)
- AKAP13 (A-kinase anchoring protein 13)
- EID1 (EP300 interacting inhibitor of differentiation 1)
- GNL3L (G protein nucleolar 3 like)
- ZNF787 (zinc finger protein 787)
- ZRSR2 (zinc finger CCCH-type, RNA binding motif and serine/arginine rich 2)
- NUBP2 (NUBP iron-sulfur cluster assembly factor 2, cytosolic)
- GYS1 (glycogen synthase 1)

Down-regulated or lower (64):
- AASS (aminoadipate-semialdehyde synthase)
- ADH1B (alcohol dehydrogenase 1B (class I), beta polypeptide)
- ADH5 (alcohol dehydrogenase 5 (class III), chi polypeptide)
- ADRB2 (adrenoceptor beta 2)
- ALPL (alkaline phosphatase, biomineralization associated)
- APC2 (APC regulator of Wnt signaling pathway 2)
- ARHGAP35 (Rho GTPase activating protein 35)
- BIRC2 (baculoviral IAP repeat containing 2)
- BOP1 (BOP1 ribosomal biogenesis factor)
- BTN3A1 (butyrophilin subfamily 3 member A1)
- BUB1 (BUB1 mitotic checkpoint serine/threonine kinase)
- CBFA2T2 (CBFA2/RUNX1 partner transcriptional co-repressor 2)
- CCL11 (C-C motif chemokine ligand 11)
- CCL5 (C-C motif chemokine ligand 5)
- CCND2 (cyclin D2)
- CIZ1 (CDKN1A interacting zinc finger protein 1)
- CLTA (clathrin light chain A)
- COL4A3 (collagen type IV alpha 3 chain)
- COLGALT2 (collagen beta(1-O)galactosyltransferase 2)
- COPS7B (COP9 signalosome subunit 7B)
- COPS8 (COP9 signalosome subunit 8)
- CTDSP1 (CTD small phosphatase 1)
- CYP3A43 (cytochrome P450 family 3 subfamily A member 43)
- DAXX (death domain associated protein)
- DHRS2 (dehydrogenase/reductase 2)
- DHX9 (DExH-box helicase 9)
- DIDO1 (death inducer-obliterator 1)
- DKK3 (dickkopf Wnt signaling pathway inhibitor 3)
- DPYD (dihydropyrimidine dehydrogenase)
- DTNA (dystrobrevin alpha)
- DYNLT1 (dynein light chain Tctex-type 1)
- EIF3M (eukaryotic translation initiation factor 3 subunit M)
- EPS8L2 (EPS8 signaling adaptor L2)
- ERAL1 (Era like 12S mitochondrial rRNA chaperone 1)
- ERBIN (erbb2 interacting protein)
- FLJ42627 (uncharacterized LOC645644)
- GHR (growth hormone receptor)
- GRN (granulin precursor)
- HAVCR1 (hepatitis A virus cellular receptor 1)
- HHEX (hematopoietically expressed homeobox)
- IQCH (IQ motif containing H)
- MICALL1 (MICAL like 1)
- MUC1 (mucin 1, cell surface associated)
- NKAPD1 (NKAP domain containing 1)
- NOTCH1 (notch receptor 1)
- NQO2 (N-ribosyldihydronicotinamide:quinone dehydrogenase 2)
- ODR4 (odr-4 GPCR localization factor homolog)
- OXCT1 (3-oxoacid CoA-transferase 1)
- P4HA2 (prolyl 4-hydroxylase subunit alpha 2)
- PGGHG (protein-glucosylgalactosylhydroxylysine glucosidase)
- POP4 (POP4 ribonuclease P/MRP subunit)
- PPID (peptidylprolyl isomerase D)
- PTPN13 (protein tyrosine phosphatase non-receptor type 13)
- RAD50 (RAD50 double strand break repair protein)
- SLC2A6 (solute carrier family 2 member 6)
- SMNDC1 (survival motor neuron domain containing 1)
- STIMATE (STIM activating enhancer)
- TAF1A (TATA-box binding protein associated factor, RNA polymerase I subunit A)
- TCP11L1 (t-complex 11 like 1)
- TLCD3A (TLC domain containing 3A)
- TMED10 (transmembrane p24 trafficking protein 10)
- TRAPPC3 (trafficking protein particle complex subunit 3)
- TSKU (tsukushi, small leucine rich proteoglycan)
- XBP1 (X-box binding protein 1)

Gene set: CPC006 HA1E 24H-BRD-K66792149-11.1
